GW 501516
Homo sapiens, Enrichr library Proteomics Drug Atlas 2023

Set type: proteins whose abundance changes after treatment with a compound
Resource: https://www.nature.com/articles/s41587-022-01539-0

Up-regulated or higher (148):
- ABCA13 (ATP binding cassette subfamily A member 13)
- ABCC9 (ATP binding cassette subfamily C member 9)
- ACAA2 (acetyl-CoA acyltransferase 2)
- ADCY3 (adenylate cyclase 3)
- ALMS1 (ALMS1 centrosome and basal body associated protein)
- AMD1 (adenosylmethionine decarboxylase 1)
- ANGPTL4 (angiopoietin like 4)
- ARHGAP11A (Rho GTPase activating protein 11A)
- ARHGEF4 (Rho guanine nucleotide exchange factor 4)
- ASPHD2 (aspartate beta-hydroxylase domain containing 2)
- ATAD5 (ATPase family AAA domain containing 5)
- ATP13A2 (ATPase cation transporting 13A2)
- ATP8B1 (ATPase phospholipid transporting 8B1)
- AUNIP (aurora kinase A and ninein interacting protein)
- BUB1B (BUB1 mitotic checkpoint serine/threonine kinase B)
- CAT (catalase)
- CCDC112 (coiled-coil domain containing 112)
- CCNB2 (cyclin B2)
- CCNQ (cyclin Q)
- CDC20 (cell division cycle 20)
- CDC25B (cell division cycle 25B)
- CDCA3 (cell division cycle associated 3)
- CDCA7 (cell division cycle associated 7)
- CEP63 (centrosomal protein 63)
- CEP72 (centrosomal protein 72)
- CERS2 (ceramide synthase 2)
- CFAP97 (cilia and flagella associated protein 97)
- COL13A1 (collagen type XIII alpha 1 chain)
- COMMD9 (COMM domain containing 9)
- COQ10B (coenzyme Q10B)
- COQ4 (coenzyme Q4)
- COX10 (cytochrome c oxidase assembly factor heme A:farnesyltransferase COX10)
- COX16 (cytochrome c oxidase assembly factor COX16)
- CPAP (centrosome assembly and centriole elongation protein)
- CPT1A (carnitine palmitoyltransferase 1A)
- CRACR2A (calcium release activated channel regulator 2A)
- CRCP (CGRP receptor component)
- DEGS1 (delta 4-desaturase, sphingolipid 1)
- DNA2 (DNA replication helicase/nuclease 2)
- DOCK3 (dedicator of cytokinesis 3)
- DTX2 (deltex E3 ubiquitin ligase 2)
- DYNC2LI1 (dynein cytoplasmic 2 light intermediate chain 1)
- ECH1 (enoyl-CoA hydratase 1)
- ELAC1 (elaC ribonuclease Z 1)
- ENO1 (enolase 1)
- EPN3 (epsin 3)
- ERICH5 (glutamate rich 5)
- EXO1 (exonuclease 1)
- FAIM (Fas apoptotic inhibitory molecule)
- FAM110C (family with sequence similarity 110 member C)
- FAM234B (family with sequence similarity 234 member B)
- FBXO46 (F-box protein 46)
- FOXM1 (forkhead box M1)
- G2E3 (G2/M-phase specific E3 ubiquitin protein ligase)
- GALNT14 (polypeptide N-acetylgalactosaminyltransferase 14)
- GEN1 (GEN1 structure-specific endonuclease)
- GOLGA4 (golgin A4)
- GREB1 (growth regulating estrogen receptor binding 1)
- H1-2 (H1.2 linker histone, cluster member)
- H3C1 (H3 clustered histone 1)
- HAUS8 (HAUS augmin like complex subunit 8)
- IFT57 (intraflagellar transport 57)
- IGFBP6 (insulin like growth factor binding protein 6)
- IMPA2 (inositol monophosphatase 2)
- IRS2 (insulin receptor substrate 2)
- ITFG2 (integrin alpha FG-GAP repeat containing 2)
- KCNK5 (potassium two pore domain channel subfamily K member 5)
- KHDRBS1 (KH RNA binding domain containing, signal transduction associated 1)
- KLHL27 (kelch like family member 27)
- LRRC45 (leucine rich repeat containing 45)
- LSM14B (LSM family member 14B)
- LYRM4 (LYR motif containing 4)
- MCM10 (minichromosome maintenance 10 replication initiation factor)
- MEX3C (mex-3 RNA binding family member C)
- MKX (mohawk homeobox)
- MLLT6 (MLLT6, PHD finger containing)
- MLXIP (MLX interacting protein)
- MTA1 (metastasis associated 1)
- MUS81 (MUS81 structure-specific endonuclease subunit)
- MYC (MYC proto-oncogene, bHLH transcription factor)
- MYO15B (myosin XVB)
- NANP (N-acetylneuraminic acid phosphatase)
- NECTIN3 (nectin cell adhesion molecule 3)
- NOP10 (NOP10 ribonucleoprotein)
- PABPC1 (poly(A) binding protein cytoplasmic 1)
- PCSK6 (proprotein convertase subtilisin/kexin type 6)
- PDSS1 (decaprenyl diphosphate synthase subunit 1)
- PFKFB1 (6-phosphofructo-2-kinase/fructose-2,6-biphosphatase 1)
- PHF19 (PHD finger protein 19)
- PLAUR (plasminogen activator, urokinase receptor)
- PLK1 (polo like kinase 1)
- POMT1 (protein O-mannosyltransferase 1)
- PPP1R15B (protein phosphatase 1 regulatory subunit 15B)
- PRKAA2 (protein kinase AMP-activated catalytic subunit alpha 2)
- RAB40C (RAB40C, member RAS oncogene family)
- RAB5IF (RAB5 interacting factor)
- RARA (retinoic acid receptor alpha)
- RBM4B (RNA binding motif protein 4B)
- RBPJL (recombination signal binding protein for immunoglobulin kappa J region like)
- RCCD1 (RCC1 domain containing 1)
- RFNG (RFNG O-fucosylpeptide 3-beta-N-acetylglucosaminyltransferase)
- RNF166 (ring finger protein 166)
- RNF5 (ring finger protein 5)
- RPGR (retinitis pigmentosa GTPase regulator)
- RPL14 (ribosomal protein L14)
- RPL37 (ribosomal protein L37)
- RPL37A (ribosomal protein L37a)
- RTEL1 (regulator of telomere elongation helicase 1)
- SCAND1 (SCAN domain containing 1)
- SET (SET nuclear proto-oncogene)
- SLC1A3 (solute carrier family 1 member 3)
- SLC25A20 (solute carrier family 25 member 20)
- SLC25A39 (solute carrier family 25 member 39)
- SLC35A4 (solute carrier family 35 member A4)
- SMURF2 (SMAD specific E3 ubiquitin protein ligase 2)
- SOX7 (SRY-box transcription factor 7)
- STARD7 (StAR related lipid transfer domain containing 7)
- STC2 (stanniocalcin 2)
- TATDN2 (TatD DNase domain containing 2)
- TMEM106C (transmembrane protein 106C)
- TP53I3 (tumor protein p53 inducible protein 3)
- TRIM7 (tripartite motif containing 7)
- TRPM7 (transient receptor potential cation channel subfamily M member 7)
- TTC12 (tetratricopeptide repeat domain 12)
- TTC39A (tetratricopeptide repeat domain 39A)
- TTLL4 (tubulin tyrosine ligase like 4)
- TYK2 (tyrosine kinase 2)
- TYMS (thymidylate synthetase)
- UNC13D (unc-13 homolog D)
- WDR90 (WD repeat domain 90)
- YY1AP1 (YY1 associated protein 1)
- ZBTB24 (zinc finger and BTB domain containing 24)
- ZNF100 (zinc finger protein 100)
- ZNF101 (zinc finger protein 101)
- ZNF169 (zinc finger protein 169)
- ZNF195 (zinc finger protein 195)
- ZNF2 (zinc finger protein 2)
- ZNF217 (zinc finger protein 217)
- ZNF480 (zinc finger protein 480)
- ZNF483 (zinc finger protein 483)
- ZNF496 (zinc finger protein 496)
- ZNF507 (zinc finger protein 507)
- ZNF670 (zinc finger protein 670)
- ZNF691 (zinc finger protein 691)
- ZNF696 (zinc finger protein 696)
- ZNF724 (zinc finger protein 724)
- ZNF92 (zinc finger protein 92)
- ZSCAN25 (zinc finger and SCAN domain containing 25)

Down-regulated or lower (142):
SLC67A1, FBXL15, UBQLN2, RABEP1, FBXL2, NUCB1, ABHD13, LTBP3, MYL3, BCLAF3, TPPP, FBXL14, TNFAIP1, ALG3, APOE, CRIM1, DBI, CYP1A1, LMO4, GON7, NUDT16, APLF, METTL26, PDP2, TMEM263,
PAIP2, C4BPA, CLTA, ITM2B, PI4K2A, MRC2, MAFF, GJB3, DCTN2, TPM4, CKM, NCOA4, DAAM1, PJA1, CTSL, YIF1B, BID, ADGRG1, TINAGL1, SPPL2A, CASZ1, C1QTNF3, S100A11, RAB8B, GATC,
TMOD1, DDX46, FN1, UBQLN1, STAB1, NCAM1, CMC1, SNAP91, AGTPBP1, CAPZB, SLC26A6, SHFL, ZNRF1, CDKN1A, FAM76A, SH3BGRL2, CLCN6, F13A1, LYRM7, KCTD12, TULP4, CD320, CLTB, APOB, S100A14,
LEPROTL1, CSTF2, CCDC158, GPRC5C, MCRIP2, TYMP, POLR2J, VEZT, IFI30, PRG4, IER3IP1, L1CAM, LMBRD1, SNAPC1, FTL, FTH1, GSTM5, SYAP1, PNPLA2, METRNL, GRAMD4, GRHL1, SNRPF, MCFD2, ARG2,
ABHD2, MARCHF7, DHRS13, ABAT, ADCY10, ZNF37A, MPV17, STARD3NL, NENF, IRGQ, BLZF1, CBLC, FURIN, STK17A, FAM199X, RAB37, LGALS1, FBXW2, RABAC1, ABLIM2, KIAA0825, FBXL20, PLA2G12A, LRP10, ACTB,
GIN1, SYNE3, PIH1D1, GGACT, GRB14, SLC38A7, NR1D2, PRR5, PPP1R2B, OSMR, SLC16A6, HEMK2, PGPEP1, ATP6V0D1, IL27RA, LGALS3, RASAL1
